Organism: Homo sapiens
Source: Harmonizome dataset LINCS L1000 CMAP Chemical Perturbation Consensus Signatures
Set type: small molecule perturbation
Association: gene-small molecule associations by differential expression of gene following small molecule perturbation
Measurement: gene expression by L1000 assay

Increased expression (187):
UTP14A, SFXN3, SPHK1, CFP, LILRP2, MAPK8IP3, FPGS, GCFC2, ABHD2, BRD9, TSSC4, TRIM31, POGLUT2, GZMM, PCGF2, MAN2C1, CD1D, LZTFL1, GPR35, VPS37B, RRP7A, EFHD2, ETS2, KAZALD1, SIX2,
BACE2, APOBEC1, MAPRE3, RPIA, ARFGAP3, PRMT7, FHL3, CLDN4, DNASE1, CD3D, SULT1A2, RALGDS, SLC25A15, ATP6V0A4, ATG4B, NKAPD1, TYMP, DUSP13B, CPPED1, FHOD1, EIF3G, NOC4L, PUS1, PPFIBP2, ERAL1,
ARHGEF10L, VSX1, SGSM2, CACNA1S, TBX6, RPL3L, SULT1A1, IL32, CPS1, GPC3, PLP2, TENM4, ATP13A1, PCGF1, BCL7A, E4F1, CXCL8, MAP3K6, TLR5, CRIP1, ASGR2, DYNC2I1, KRT18, BCL2L1, RABEP2,
DGKD, SDC4, SCO2, TM4SF20, NOP2, TACC2, WDR45, FBXL15, CDK10, SMURF1, SSX3, VPS51, RPH3AL, ZNF593, RAB31, IER3, GRTP1, MYLK3, CIAO3, CFAP410, MXRA7, LYRM4, SAMD4A, GNG4, DDX31,
RBM28, SLC2A6, IFNGR2, EPS8L1, LTBP4, NUAK1, SIX1, FGF17, EDNRA, PCDHGA3, ICAM2, DPM2, MICAL2, KNOP1, RALY, PXDC1, TRAF4, SLIT1, WDR13, CRY1, MRGBP, MPG, CERT1, ZNF91, NSMF,
SLC29A2, FOSL1, ASB13, PELP1, MGRN1, USP27X, APBA3, SLC1A7, EIF4A1, SPOUT1, SURF2, CD247, DDX56, SYT17, MAP3K20, IFT38, TSN, GPRC5C, KYAT1, SMAD3, ZBTB17, RHOB, DKK1, EIF3B, ABHD14A,
TRMT1, PRMT8, S1PR4, GAS2L1, C5AR2, CD3E, ELMO3, ASXL1, TFAP2B, CST8, ABCC3, PGGHG, PRDM16, NFKBIA, GPKOW, SEC31B, CFTR, MSX1, MAP3K11, AP2A2, SETMAR, MTG1, STUB1, ADGRE2, MOK,
NIP7, MCRS1, SFN, TRAT1, MYF6, TLE2, CCDC22, RAMP2, SLC4A2, NKX3-1, BPGM, PCDHA5

Decreased expression (249):
SLC13A3, MSRA, STOM, SRP14, SERPINB10, BAHD1, HAO2, ANKS1B, WASHC5, UMOD, FMO1, DHFR, MPC2, SLC22A8, SLC22A6, SLC12A1, RALB, CLIC4, ZER1, SLC2A5, PTH1R, BBOX1, SPCS1, DPYS, MTMR4,
SLC6A16, ATAD2, EMC2, SNAP23, SOX10, PNOC, WNK1, HSPA2, GGH, CCNG1, GTF2A2, ALAD, FHOD3, EMC7, ORC1, SLC35E2B, TRAPPC6A, DUSP11, PIGC, CUBN, BNIP2, ENPP2, ACTR2, PTGS1, UBE2D2,
TDP2, GATM, CFLAR, MDH1, PPP2CA, GLS2, PIK3CG, TRPC6, TMED10, CSNK1G1, SLAMF7, COX6C, ACOT13, SOX3, RHOA, CAPN3, FBXW11, SPG21, DERL1, GHITM, MMADHC, KNTC1, DMXL1, OIP5, CRYZ,
GAD2, FRYL, ATP6V1C1, RPS27L, CRHBP, RUNDC3B, AQP2, NDST4, RFPL1S, RFC1, KHDC4, RAP1A, CENPC, NPHS2, USP2, NDUFAF1, LGMN, CNTRL, RER1, PLP1, LALBA, SFRP1, ONECUT1, USP29, CARD8,
ATP5PD, CAT, MAML1, TADA2A, TAF2, LMO2, OVGP1, EHD4, RPRD1A, TYRO3, CPM, MAT2B, LIMK2, PLEK, MC4R, NDUFB4, LDAH, IK, HLA-E, CXCL12, CYP19A1, RIDA, LIAS, TMEM144, UQCRQ,
PABPC3, SLC7A8, INHA, RAD51, ARPC2, AKAP3, RHOT1, ADGRA3, PTPRO, MCF2, SERF2, USP8, TP53TG1, CEP76, GLYAT, SH3GLB1, MYO5A, SMC1A, SMC4, LRRC59, CDH3, YES1, WDR26, CDKN1C, CADPS,
IKZF3, HAX1, HLA-DRB1, RNF14, TGS1, CSDE1, OSBPL9, CEP15, GNS, RAB3GAP1, HSD17B4, ARPC3, PPM1D, PSMD12, SPG11, KCNN2, GOLPH3L, PPA2, GFRA4, MTO1, MAB21L4, PRND, BUB1B, RAD21, NSG1,
MOGAT2, SMC2, ATP5PB, TJP1, AFM, NDUFS3, RNPEP, NPR3, COPS2, LCP1, EIF4EBP2, CLDN10, SEC61B, HSD3B2, CMAS, ZNF207, SLC25A5, WDR76, HLA-DOB, RNF139, ATP5PF, SERPINA5, ZNF286A, OR2S2, CYP17A1,
SYPL1, MRPL36, SLC17A3, IFIH1, EEF1B2, PTAFR, YIPF5, SETDB1, USO1, CDC37L1, ARMC1, NDUFB6, SLBP, SEC61A2, GIPR, MRPL18, SHCBP1, CCDC28A, CYFIP1, P2RX1, ADRA1D, MYDGF, PRIM2, LAMTOR5, ADAM20,
FAU, PPP1R12A, GAL3ST4, AFF2, GLE1, SH3GL3, SNX10, YBX1, POLR2K, AK4, CPEB1, MORF4L1, BMPR2, RALYL, GIPC2, CSTF3, RAB1A, SLC9A6, CNPY2, HPGD, RAB9A, ALKBH1, IARS1, B2M

Gene list: BRD-K32191695
